Organism: Homo sapiens
Source: Enrichr library Proteomics Drug Atlas 2023
Set type: proteins whose abundance changes after treatment with a compound
Resource: https://www.nature.com/articles/s41587-022-01539-0

Up-regulated or higher (145):
- ABCB11 (ATP binding cassette subfamily B member 11)
- AGPAT4 (1-acylglycerol-3-phosphate O-acyltransferase 4)
- AMPD1 (adenosine monophosphate deaminase 1)
- ANKRD13C (ankyrin repeat domain 13C)
- AP4M1 (adaptor related protein complex 4 subunit mu 1)
- APOE (apolipoprotein E)
- AREG (amphiregulin)
- AXIN2 (axin 2)
- AZGP1 (alpha-2-glycoprotein 1, zinc-binding)
- B3GNT3 (UDP-GlcNAc:betaGal beta-1,3-N-acetylglucosaminyltransferase 3)
- BAG3 (BAG cochaperone 3)
- BAHCC1 (BAH domain and coiled-coil containing 1)
- BBS10 (Bardet-Biedl syndrome 10)
- BLOC1S3 (biogenesis of lysosomal organelles complex 1 subunit 3)
- BLOC1S5 (biogenesis of lysosomal organelles complex 1 subunit 5)
- BRD10 (bromodomain containing 10)
- CAPN5 (calpain 5)
- CASP4 (caspase 4)
- CBARP (CACN subunit beta associated regulatory protein)
- CCN3 (cellular communication network factor 3)
- CCNE2 (cyclin E2)
- CD63 (CD63 molecule)
- CD81 (CD81 molecule)
- CDC26 (cell division cycle 26)
- CDCA3 (cell division cycle associated 3)
- CDK11A (cyclin dependent kinase 11A)
- CDK14 (cyclin dependent kinase 14)
- CDK18 (cyclin dependent kinase 18)
- CEP112 (centrosomal protein 112)
- CEP85L (centrosomal protein 85L)
- CKM (creatine kinase, M-type)
- CMC2 (C-X9-C motif containing 2)
- COL14A1 (collagen type XIV alpha 1 chain)
- COL6A3 (collagen type VI alpha 3 chain)
- CPA4 (carboxypeptidase A4)
- CPTP (ceramide-1-phosphate transfer protein)
- CRY1 (cryptochrome circadian regulator 1)
- CRYM (crystallin mu)
- CTSL (cathepsin L)
- CYBA (cytochrome b-245 alpha chain)
- CYP24A1 (cytochrome P450 family 24 subfamily A member 1)
- DAPK1 (death associated protein kinase 1)
- DOP1A (DOP1 leucine zipper like protein A)
- DUOX1 (dual oxidase 1)
- ELOVL6 (ELOVL fatty acid elongase 6)
- EPM2AIP1 (EPM2A interacting protein 1)
- ETAA1 (ETAA1 activator of ATR kinase)
- F2 (coagulation factor II, thrombin)
- F5 (coagulation factor V)
- FBLIM1 (filamin binding LIM protein 1)
- FBXL8 (F-box and leucine rich repeat protein 8)
- FKBPL (FKBP prolyl isomerase like)
- FSIP2 (fibrous sheath interacting protein 2)
- FTL (ferritin light chain)
- GK5 (glycerol kinase 5)
- GORASP1 (golgi reassembly stacking protein 1)
- GPN3 (GPN-loop GTPase 3)
- H1-0 (H1.0 linker histone)
- HBA1 (hemoglobin subunit alpha 1)
- HELQ (helicase, POLQ like)
- HERC6 (HECT and RLD domain containing E3 ubiquitin protein ligase family member 6)
- HMGCS1 (3-hydroxy-3-methylglutaryl-CoA synthase 1)
- HMOX1 (heme oxygenase 1)
- HSPA8 (heat shock protein family A (Hsp70) member 8)
- IFIT3 (interferon induced protein with tetratricopeptide repeats 3)
- IFRD1 (interferon related developmental regulator 1)
- IGFBP3 (insulin like growth factor binding protein 3)
- IKBKG (inhibitor of nuclear factor kappa B kinase regulatory subunit gamma)
- INHBA (inhibin subunit beta A)
- JPT1 (Jupiter microtubule associated homolog 1)
- KCTD12 (potassium channel tetramerization domain containing 12)
- KIF26A (kinesin family member 26A)
- KMT2C (lysine methyltransferase 2C)
- LIPH (lipase H)
- MED12L (mediator complex subunit 12L)
- MED8 (mediator complex subunit 8)
- MERTK (MER proto-oncogene, tyrosine kinase)
- MIER2 (MIER family member 2)
- MIIP (migration and invasion inhibitory protein)
- MPV17L2 (MPV17 mitochondrial inner membrane protein like 2)
- MTHFD2L (methylenetetrahydrofolate dehydrogenase (NADP+ dependent) 2 like)
- MYL9 (myosin light chain 9)
- NDUFA11 (NADH:ubiquinone oxidoreductase subunit A11)
- NF1 (neurofibromin 1)
- NRXN3 (neurexin 3)
- ODC1 (ornithine decarboxylase 1)
- PAIP2 (poly(A) binding protein interacting protein 2)
- PCBD1 (pterin-4 alpha-carbinolamine dehydratase 1)
- PCBD2 (pterin-4 alpha-carbinolamine dehydratase 2)
- PECR (peroxisomal trans-2-enoyl-CoA reductase)
- PGBD2 (piggyBac transposable element derived 2)
- PIP (prolactin induced protein)
- PLAAT3 (phospholipase A and acyltransferase 3)
- POLR2M (RNA polymerase II subunit M)
- PRKCH (protein kinase C eta)
- PTTG1IP (PTTG1 interacting protein)
- PXDN (peroxidasin)
- PXN (paxillin)
- RAET1G (retinoic acid early transcript 1G)
- REEP1 (receptor accessory protein 1)
- RELB (RELB proto-oncogene, NF-kB subunit)
- RNASE4 (ribonuclease A family member 4)
- RNF167 (ring finger protein 167)
- SCNN1A (sodium channel epithelial 1 subunit alpha)
- SEMA3B (semaphorin 3B)
- SGK3 (serum/glucocorticoid regulated kinase family member 3)
- SH3YL1 (SH3 and SYLF domain containing 1)
- SLC16A6 (solute carrier family 16 member 6)
- SLC39A4 (solute carrier family 39 member 4)
- SLC6A8 (solute carrier family 6 member 8)
- SNRPC (small nuclear ribonucleoprotein polypeptide C)
- SPATA20 (spermatogenesis associated 20)
- TAB3 (TGF-beta activated kinase 1 (MAP3K7) binding protein 3)
- TACSTD2 (tumor associated calcium signal transducer 2)
- TANK (TRAF family member associated NFKB activator)
- TEN1 (TEN1 subunit of CST complex)
- TGFB1I1 (transforming growth factor beta 1 induced transcript 1)
- THBS1 (thrombospondin 1)
- TIMP3 (TIMP metallopeptidase inhibitor 3)
- TMUB1 (transmembrane and ubiquitin like domain containing 1)
- TNFRSF21 (TNF receptor superfamily member 21)
- TOB1 (transducer of ERBB2, 1)
- TPM4 (tropomyosin 4)
- TRIB1 (tribbles pseudokinase 1)
- TRIM21 (tripartite motif containing 21)
- TRIM68 (tripartite motif containing 68)
- TSPAN3 (tetraspanin 3)
- TSPYL2 (TSPY like 2)
- TUFT1 (tuftelin 1)
- USP18 (ubiquitin specific peptidase 18)
- UVRAG (UV radiation resistance associated)
- VDR (vitamin D receptor)
- VTN (vitronectin)
- VWA3B (von Willebrand factor A domain containing 3B)
- WNK2 (WNK lysine deficient protein kinase 2)
- ZBTB12 (zinc finger and BTB domain containing 12)
- ZEB1 (zinc finger E-box binding homeobox 1)
- ZFP36L1 (ZFP36 like 1 zinc finger CCCH-type)
- ZNF114 (zinc finger protein 114)
- ZNF219 (zinc finger protein 219)
- ZNF3 (zinc finger protein 3)
- ZNF414 (zinc finger protein 414)
- ZNF503 (zinc finger protein 503)
- ZNF761 (zinc finger protein 761)
- ZYX (zyxin)

Down-regulated or lower (147):
- ABCB6 (ATP binding cassette subfamily B member 6 (LAN blood group))
- ACAD10 (acyl-CoA dehydrogenase family member 10)
- ADAM21 (ADAM metallopeptidase domain 21)
- ALG8 (ALG8 alpha-1,3-glucosyltransferase)
- ASAH1 (N-acylsphingosine amidohydrolase 1)
- ASF1B (anti-silencing function 1B histone chaperone)
- ATF6B (activating transcription factor 6 beta)
- BET1L (Bet1 golgi vesicular membrane trafficking protein like)
- BRK1 (BRICK1 subunit of SCAR/WAVE actin nucleating complex)
- CACNB3 (calcium voltage-gated channel auxiliary subunit beta 3)
- CADPS2 (calcium dependent secretion activator 2)
- CD320 (CD320 molecule)
- CEP72 (centrosomal protein 72)
- CETN2 (centrin 2)
- CIAO2B (cytosolic iron-sulfur assembly component 2B)
- CLN5 (CLN5 lysosomal BMP synthase)
- COA4 (cytochrome c oxidase assembly factor 4 homolog)
- COMMD3 (COMM domain containing 3)
- COMMD3-BMI1 (COMMD3-BMI1 readthrough)
- COPZ1 (coat protein complex I subunit zeta 1)
- COQ2 (coenzyme Q2, polyprenyltransferase)
- COX18 (cytochrome c oxidase assembly factor COX18)
- COX7A2 (cytochrome c oxidase subunit 7A2)
- CPD (carboxypeptidase D)
- CPVL (carboxypeptidase vitellogenic like)
- CSTF2 (cleavage stimulation factor subunit 2)
- CTDSP1 (CTD small phosphatase 1)
- CYB5A (cytochrome b5 type A)
- CYB5D2 (cytochrome b5 domain containing 2)
- DCLRE1A (DNA cross-link repair 1A)
- DDT (D-dopachrome tautomerase)
- DDTL (D-dopachrome tautomerase like)
- DDX11 (DEAD/H-box helicase 11)
- DIPK2A (divergent protein kinase domain 2A)
- DNAJC5 (DnaJ heat shock protein family (Hsp40) member C5)
- ELOB (elongin B)
- ENO1 (enolase 1)
- F2R (coagulation factor II thrombin receptor)
- F2RL1 (F2R like trypsin receptor 1)
- FAM117B (family with sequence similarity 117 member B)
- FAM219A (family with sequence similarity 219 member A)
- FASTK (Fas activated serine/threonine kinase)
- FBXO17 (F-box protein 17)
- FBXO4 (F-box protein 4)
- FGFR4 (fibroblast growth factor receptor 4)
- FKTN (fukutin)
- FZD1 (frizzled class receptor 1)
- G2E3 (G2/M-phase specific E3 ubiquitin protein ligase)
- GGH (gamma-glutamyl hydrolase)
- GINS4 (GINS complex subunit 4)
- GLG1 (golgi glycoprotein 1)
- GRK5 (G protein-coupled receptor kinase 5)
- H3C1 (H3 clustered histone 1)
- HBB (hemoglobin subunit beta)
- HDAC5 (histone deacetylase 5)
- HEXIM2 (HEXIM P-TEFb complex subunit 2)
- HINT2 (histidine triad nucleotide binding protein 2)
- HMGCL (3-hydroxy-3-methylglutaryl-CoA lyase)
- HMGCR (3-hydroxy-3-methylglutaryl-CoA reductase)
- HMGN3 (high mobility group nucleosomal binding domain 3)
- ISCA2 (iron-sulfur cluster assembly 2)
- ITGB3BP (integrin subunit beta 3 binding protein)
- KMT2B (lysine methyltransferase 2B)
- KYAT1 (kynurenine aminotransferase 1)
- LGMN (legumain)
- LRRC20 (leucine rich repeat containing 20)
- LYSMD3 (LysM domain containing 3)
- MAGEA2 (MAGE family member A2)
- MCRIP2 (MAPK regulated corepressor interacting protein 2)
- MIEN1 (migration and invasion enhancer 1)
- MIF (macrophage migration inhibitory factor)
- MT1E (metallothionein 1E)
- MT2A (metallothionein 2A)
- MTRF1 (mitochondrial translation release factor 1)
- MYO18B (myosin XVIIIB)
- NDST1 (N-deacetylase and N-sulfotransferase 1)
- NDUFA3 (NADH:ubiquinone oxidoreductase subunit A3)
- NDUFB8 (NADH:ubiquinone oxidoreductase subunit B8)
- NEMP2 (nuclear envelope integral membrane protein 2)
- NME6 (NME/NM23 nucleoside diphosphate kinase 6)
- NTHL1 (nth like DNA glycosylase 1)
- NUTF2 (nuclear transport factor 2)
- PBK (PDZ binding kinase)
- PDCD4 (programmed cell death 4)
- PER2 (period circadian regulator 2)
- PGLS (6-phosphogluconolactonase)
- PIP5K1C (phosphatidylinositol-4-phosphate 5-kinase type 1 gamma)
- PKMYT1 (protein kinase, membrane associated tyrosine/threonine 1)
- PLEKHG5 (pleckstrin homology and RhoGEF domain containing G5)
- POLR2J (RNA polymerase II subunit J)
- PREX1 (phosphatidylinositol-3,4,5-trisphosphate dependent Rac exchange factor 1)
- PRIMPOL (primase and DNA directed polymerase)
- PRRG1 (proline rich and Gla domain 1)
- PRRX2 (paired related homeobox 2)
- RAB36 (RAB36, member RAS oncogene family)
- RAC3 (Rac family small GTPase 3)
- RBPJL (recombination signal binding protein for immunoglobulin kappa J region like)
- RNASEH2C (ribonuclease H2 subunit C)
- RNF135 (ring finger protein 135)
- RPL10 (ribosomal protein L10)
- RSAD1 (radical S-adenosyl methionine domain containing 1)
- SCPEP1 (serine carboxypeptidase 1)
- SELENON (selenoprotein N)
- SELENOW (selenoprotein W)
- SGMS1 (sphingomyelin synthase 1)
- SIAH2 (siah E3 ubiquitin protein ligase 2)
- SIPA1L2 (signal induced proliferation associated 1 like 2)
- SLC10A4 (solute carrier family 10 member 4)
- SLC11A2 (solute carrier family 11 member 2)
- SLC12A8 (solute carrier family 12 member 8)
- SLC1A3 (solute carrier family 1 member 3)
- SLC25A36 (solute carrier family 25 member 36)
- SLC29A2 (solute carrier family 29 member 2)
- SLC38A9 (solute carrier family 38 member 9)
- SLC7A1 (solute carrier family 7 member 1)
- SLC9D1 (solute carrier family 9 member D1)
- SORL1 (sortilin related receptor 1)
- SP100 (SP100 nuclear body protein)
- SPATA13 (spermatogenesis associated 13)
- SPC24 (SPC24 component of NDC80 kinetochore complex)
- TANC2 (tetratricopeptide repeat, ankyrin repeat and coiled-coil containing 2)
- TBC1D32 (TBC1 domain family member 32)
- TBCK (TBC1 domain containing kinase)
- TECPR1 (tectonin beta-propeller repeat containing 1)
- TLE2 (TLE family member 2, transcriptional corepressor)
- TMEM160 (transmembrane protein 160)
- TMEM219 (transmembrane protein 219)
- TMEM231 (transmembrane protein 231)
- TOX2 (TOX high mobility group box family member 2)
- TRAPPC6A (trafficking protein particle complex subunit 6A)
- TSEN15 (tRNA splicing endonuclease subunit 15)
- TSPAN15 (tetraspanin 15)
- TTC33 (tetratricopeptide repeat domain 33)
- VWDE (von Willebrand factor D and EGF domains)
- ZKSCAN4 (zinc finger with KRAB and SCAN domains 4)
- ZMAT3 (zinc finger matrin-type 3)
- ZNF12 (zinc finger protein 12)
- ZNF35 (zinc finger protein 35)
- ZNF354B (zinc finger protein 354B)
- ZNF362 (zinc finger protein 362)
- ZNF516 (zinc finger protein 516)
- ZNF518B (zinc finger protein 518B)
- ZNF544 (zinc finger protein 544)
- ZNF557 (zinc finger protein 557)
- ZNF567 (zinc finger protein 567)
- ZNF692 (zinc finger protein 692)
- ZNF791 (zinc finger protein 791)

Set: BS-181
